ARAF knockdown 96h PC3
Homo sapiens, Enrichr library L1000 Kinase and GPCR Perturbations

Set type: genes differentially expressed after knockdown, knockout, mutation or overexpression of the named gene
Resource: https://clue.io/

Up-regulated or higher (300):
CASR, HRH2, RPS2, ZNF214, STK11, PFKFB2, LINS1, NPVF, KIAA0509, CHAT, ZSCAN12, SP3P, CTNS, TRAV8-3, TMOD2, MTNAP1, HMGXB3, EPB41, SP4, FCGR1A, RPL7, DHX34, MBL1P, FOXN2, SLC6A2,
HSD17B10, MOCS3, SPINT3, OMP, OR2F2, RC3H2, MAPK8, MORC1, NR2F6, CNR2, BTRC, GRIK4, OR7C1, ZNF234, NPY2R, PLCB2, CAPN11, HPS1, CCKAR, NECTIN1, MOS, CHRNB4, YBX1, FUT6, XPNPEP2,
TRIM13, FBXW10B, ZBTB7C, RNF17, AP4E1, TNPO2, TTC22, TNP2, GOLGA6A, ALDOA, JAK3, ATP8B3, LOC100134713, GNAT3, RPS16, TUBA1B, TBC1D17, OR52A1, RPS6KA4, BTNL3, TRPC6, VPS33A, RALGAPB, BTBD7, ACTG1,
INKA2, RIMS2, TSKS, MYO7B, HCCS, SPATA31C2, E2F2, MCPH1, DOCK5, KISS1, HS6ST1, LHCGR, TRPV1, HCN4, HOXC5, KSR1, KRTAP1-3, FOXL1, FSTL4, HCRTR2, ASB4, FKRP, PCDHGA11, SOS2, LOC57399,
CZIB, ASCL3, CT62, CPLX2, ACTR5, ACOXL, PMFBP1, RBMY2FP, TMEM115, BPY2, RPS14, LRRC23, TEX12, GNRHR, GPR176, ART4, WRAP73, MRM1, SLC12A3, LOC100287483, LOC51145, IFT54, WDTC1, FGF20, CPS1-IT1,
CDK3, GTPBP10, PDX1, GPR137, RNF216, ANO2, KRT19P2, RERE, LCOR, PPARA, VPS53, ATXN3L, ADAM5, IFNA5, UBQLN3, PCDHB17P, RLBP1, GLRA1, TBX1, YY2, SV2C, MTRF1, ZNF556, RASGRF1, C3orf36,
SIRT3, UBC, PSORS1C1, TCL6, PKD2L2, LOC100130331, NCLN, MAX, GLE1, SMIM2, IFNA2, MYRF, FAM204A, IKZF1, OR5I1, SCAND2P, BAIAP2L2, RXRB, TBXA2R, RFX1, SLC18A1, ZSWIM1, VRK3, GPS2, IRF2BP1,
GAB1, CCDC82, HCRT, MAML3, PDE6H, POLG, TP53I3, C1GALT1C1, TCP11L1, PKD1L1-AS1, OR1E1, HTR1D, USP2, APOBEC1, NIPAL3, MLNR, PSG9, FBXO22, OMG, CCT8L2, ZNF614, FLJ20712, ZNF155, NEUROD4, RECQL5,
SOX14, FAM120C, PSG2, PSG3, ATF5, GPR37L1, PSG6, FBXO4, ST20, ZNF550, GPR32, RBM19, MS4A5, TRPC4AP, GAPDH, CASP10, NYX, SIRT4, URB1, DRD3, BRD7P3, PPARD, CTAGE1, KCNMB3, ACHE,
PSG1, TBC1D22B, LATS1, TUBB7P, CHRNB3, ONECUT1, ZBTB7A, COX10, PDZD7, HIF1AN, SHC3, DCC, OR3A2, C1orf159, KIF26B, B3GALT1, DIAPH2-AS1, TRIM15, ELOA2, SCN11A, H3-4, TRIM3, PTPN21, PPP4R4, ANP32CP,
TAAR3P, SCN10A, FOXD3, UBE2D4, TBX5, NUS1P3, CADPS, PVT1, ELK4, TLL1, SBSPON, LIMD1, IL23A, NOP14-AS1, GIPR, GGA3, SLC25A3, ZNF79, CFAP68, PPP4R2, OPRM1, C10orf95, NUDT7, TAAR5, ZXDB,
H2BC13, MINDY2, P2RX2, PRSS53, SSUH2, TSBP1, RPL13A, SLC4A5, PDE12, GID4, IHH, MVK, FSCN2, CHRNA4, TRIM10, RNF123, FTL, TP53BP2, TLX2, AURKC, TIGD6, RAB11FIP3, HES2, AVIL, ATP2B3

Down-regulated or lower (300):
ADNP2, SHANK1, RPS28, DCAF1, ZNF132, KIAA0586, EEF1B2, AKAP6, PLA2G2E, HMGB1, FLJ11292, RBFA, DGCR2, SNRK, TFDP3, FLJ21369, POP4, ZBP1, TMEM97, NASP, H4C13, ADAM11, GUCY2F, CPAP, OR7A17,
NCAPH2, TULP1, TAS2R3, CHTOP, LOC202181, ADGRV1, TMED1, SLC24A2, SYNCRIP, APBB1, FASTKD2, TMED10, DAB1, RREB1, STXBP2, NIF3L1, CDK5R1, BRCA1, DENND6B, NOVA2, HAUS5, HMG20B, NEUROD2, NMT2, ID2B,
KLHL35, HTATSF1, GRB10, RALGPS2, G6PC2, RGSL1, SCIN, GUCY2D, BCORL1, PHAF1, DUSP22, NPHP4, MAPK1IP1L, GABRR1, ZC3H7B, PTGER3, AKAP5, ANKMY1, ZNHIT3, GPR21, NKX2-8, KCNJ9, KCNC4, BTC, PCDHGA8,
MTRF1L, CDC25C, INE1, DYM, VAC14, SSTR3, MTREX, AARSD1, KIF21B, COLQ, H2AC15, TRIM46, KALRN, POU2F1, IQCK, ZIC4, SEC14L3, INCENP, AGRP, CRX, CRYBB3, PAPPA2, ARMCX4, ELP6, APBA2,
KCNJ14, ELSPBP1, SLC49A3, GABRB2, MC3R, ABCB11, TPT1, NCR3, PHC3, MR1, SAA3P, NHLH1, FGF16, CCL27, KIR3DX1, CD320, TXNDC15, HCFC1, CCDC71, ALOX12P2, GRIP1, KCNK7, PCDHA9, HUNK, ALDOAP2,
DOP1B, NIPSNAP1, ZNF335, USP34, DLG2, POLR2I, ZFR2, IGLV6-57, KCNAB3, RPS3A, CDH8, CCIN, CHRNE, OR2B2, VWA7, SLC66A3, PAX7, POLDIP3, MACROH2A2, BOK, LOC100507164, NEUROG3, LOC100288594, PIK3CG, TRPC7,
NCR2, ADRA2B, DCAF13, ATP5MC2, AVPR1A, DCAKD, HTR1A, POLE, KRT32, LOC100506571, CCNK, HNRNPA2B1, NIN, EMX1, TMEM151B, PRKN, MYOZ1, RPL24, ADM2, SNRPN, ELAC1, KRT38, TMEM212, RPL35A, HTR7,
SNTB2, VIPR2, ABCC8, EPHA5, MTNR1A, STUB1, RTEL1, KCNA1, SLC39A2, CFAP74, CACNA1I, LOC80054, UBOX5, PYGM, RPS2P45, GLI2, THOC5, ZNF471, MPPED1, NRF1, OR2F1, SOX30, PCDH11Y, FAM182B, ZP2,
GRP, CNGB1, PBOV1, ZNF154, SYCP1, MCF2, LY6G6E, ADRA1D, LOC157562, DGCR6L, GRM1, NRIP2, KREMEN2, KIF11, MEPE, AMELY, OR1F2P, IL5RA, KRT35, CEACAM3, ZNF821, FANCI, MYOM2, KDM8, KCNJ4,
ZNF221, ZNF207, ZNF280B, MSI1, CACNB2, CCDC33, PSMC2, TP53AIP1, ADARB2, FABP5, SNTG2, WDR4, PRR34, COL19A1, PWP1, LILRA5, NOL10, DLG3, TRPC1, TAF9B, DZANK1, CACNG5, C8orf33, NDUFAF5, CAMK2A,
NT5M, RIN3, AIRE, PAPOLG, GRM8, GNAT1, POLQ, GPATCH8, XRCC6, LAMB4, H4C6, DMC1, CSNK1G1, NOL12, LOC647070, GFRA2, LOC145678, COL4A3, TRMT9B, BRS3, CABP2, SLIT1, PCDHGB5, ALX3, SNX29,
SYPL1, USP22, HTR7P1, HOXA2, ADRB3, RIC3, PKD1, RFX3, THNSL2, OXCT2, PCNX2, ZNF324B, KLHDC2, ARFGAP1, ESS2, PPIL2, PAX5, ADCYAP1, PIK3R5, QPCTL, EFHC2, USP53, CRYGC, IL36R, OBSCN
